Gene list: CC-15-HU70_0.1uM
Species: Homo sapiens
Database: Harmonizome dataset NIBR DRUG-seq U2OS MoA Box Gene Expression Profiles
Description: Dose=0.1uM, {3-(3-Bromo-phenyl)-2-[(furan-2-carbonyl)-amino]-acryloylamino}-acetic acid, ADAM12 gene inhibitor targeting ADAM12 (Novartis, 2270052)
Link: https://pubchem.ncbi.nlm.nih.gov/compound/2270052
Set type: drug perturbation
Association: gene-drug perturbation associations by differential expression of gene following drug perturbation
Measurement: gene expression by RNA-seq

Increased expression (5):
PPDPF REX1BD PSMC3 APRT LGALS1

Decreased expression (1):
- NUDCD2 (NudC domain containing 2)
